Organism: Homo sapiens
Source: Harmonizome dataset LINCS L1000 CMAP CRISPR Knockout Consensus Signatures
Set type: gene perturbation
Association: gene-gene associations by differential expression of gene A following perturbation of gene B
Measurement: gene expression by L1000 assay

Increased expression (249):
DYNLL1, HSPA1A, NDRG1, AREG, ZMIZ1, MAFB, TM4SF1, MAF, CADM1, SERPINB2, MGLL, EMP1, CLEC2B, CRYAB, SELENOP, PNMA2, ZEB1, PCCB, ZNF395, LUM, AGT, AKR1C2, TFPI2, TGFBR3, CXCL14,
RTN2, PCDH9, AKR1C1, IGFBP6, ADGRF5, CLTB, ZW10, YBX3, TPPP3, HOXC6, ZBTB18, ALOX5AP, TIMM9, MTUS1, ANK2, PTPRE, CX3CR1, RELB, GULP1, DDX21, CD44, KHDRBS3, ITM2A, ANGPTL4, IGFBP5,
PFKP, BCAT2, MAP4K4, PGGHG, F13A1, BCL3, POLR2D, SOX9, TAGLN, STC2, AGAP1, CD9, MALL, ASPN, KLK10, ZBTB35, LMO3, FRMD4B, PPL, ARID1A, TACSTD2, AK1, PRSS21, RNASE1, IL32,
NEFM, ACTN4, GADD45A, DCN, TSPAN7, GAB2, DDX10, FGB, GARS1, CAPN3, LRIG1, BRD4, MGP, ELN, PMEPA1, ANKRD10, NELL1, MMP3, SYNE3, GNG11, USP47, SLC75A1, ARAP2, CD55, FOLR1,
ETS1, HOXD1, CLEC3B, GRIA2, PTHLH, ARHGAP17, EFNA1, ITGA6, COXFA4L2, ABCG1, KMT5B, SCD5, RAPGEF5, ANKRD12, MN1, PCDH17, PXDN, ITCH, AHNAK2, TGFBI, PPP1R14B, LAMB3, SLC25A46, KRT17, ABCA1,
DDAH1, JMJD1C, SH3BGRL3, APOH, STC1, RTN4, GPM6A, SOBP, SC5D, VTCN1, MLLT11, LIF, COL6A3, CENPE, HSPB8, FGG, TNFRSF12A, FOSL2, LAMC2, RUFY3, AP2A2, PMM2, ERG, CLPX, TLE4,
CBLB, C21orf91, FLRT3, PPP1R16B, PHF20L1, SPON2, GAREM1, ARHGDIB, ID2, GPM6B, FRS2, CIAPIN1, CHIC2, ZNF654, SPATS2L, PPP2R2A, C4BPA, PCP4, LRRFIP1, PIEZO2, SOX4, CCDC86, TRIM29, SLC35G2, GRK5,
KRT14, OPHN1, PTN, S100A9, MID1IP1, TSPYL5, RUBCNL, ARHGAP29, HMBOX1, KPNA4, HOMER1, DCHS1, DST, HDAC9, AUTS2, RPS6KA2, LMNA, MAP7D1, AGPAT5, CYB5R2, ODC1, PPP2CB, DRAP1, GEM, NFATC3,
VSIG4, AKR1C3, MARCHF6, CCP110, ZFHX4, TPSAB1, POSTN, REXO2, FAM13A, TCF4, CITED1, EIF5, CALCA, HOXC10, ASPA, LPAR6, CREB5, FN1, EML1, NOP2, EXOC5, PTS, CD163, SIK3, KLF7,
GPX7, PRNP, CPE, ZIC1, ASPH, TMEM158, FGA, BAZ2B, UBR5, LIMCH1, PMAIP1, DPP8, SERPINA1, RYBP, WASF2, DMAC2, IFI44L, C14orf132, TBX3, PELI2, BPNT2, EDNRB, USP16, FABP7

Decreased expression (249):
ST6GALNAC2, STK10, APOBEC3B, DCXR, SLC1A1, CD48, MMP9, TBC1D9, TSPAN13, CD40, CSTA, TXNIP, TOR3A, BIRC5, KRT8, JCHAIN, OXCT1, SMARCD2, AQP9, SKIC8, SERPINI1, ALDH2, SLC15A2, TMEM14B, TDP2,
MAGEA3, SPINT2, CD59, IARS2, GSTZ1, NUSAP1, CCL19, ERP29, HMGCS1, RARRES1, SORD, HMGN4, ALDH5A1, ADAMDEC1, CXCL9, SLC2A10, PSPH, CENPX, UNG, MYBL1, TFF1, P4HB, PSIP1, FASN, IL7R,
PLEKHF2, PCK2, H1-10, SKP2, PDIA3, GINS1, FGFR3, AK4, RRM2, ACP5, MLPH, CNPY3, MSMO1, NQO2, GALNT12, CCK, FKBP11, FAIM, SRC, IER2, HADHA, SNX10, BRCA1, MTMR4, GSAP,
MAGEA12, LXN, SCD, TK1, EIF4A3, BLTP2, ALDH1A1, NANS, CCL5, SPCS3, EIF2AK2, ERLIN2, CSF2RB, TRAPPC3, TMEM14A, ANXA6, HS3ST1, GNPTAB, PCGF2, CYFIP1, ADD3, ADGRG2, WIF1, SUB1, NMRK1,
IVNS1ABP, IFT27, GAD1, HMGB2, GSTO1, AGR2, KRT18, PSCA, FABP4, TADA2A, CBS, ABCC4, SEL1L3, CETN2, RMND1, DSP, NQO1, OGFOD3, MAT2B, LY6H, PCYOX1L, CTH, ACOX2, EDN3, GINS2,
DNMT3B, DEFA5, TIPRL, FOSB, OAT, CD86, GGH, ASH2L, SH3BGRL, PYCR1, DCPH1, RSL24D1, NEK2, KRT20, EIF4EBP1, PPP1CB, SELL, NPR3, PBX1, SYNGR2, LYZ, LTA4H, RPA3, FLOT2, MUC5B,
PRKACB, CLCA1, TRMT1L, CYP27A1, CYBA, CYP1B1, ESR1, GCAT, TCEAL2, APMAP, KLHDC3, CHIT1, MINPP1, CREBL2, CDT1, DUT, ADH1C, SPATS2, PCNA, FBXW2, INSIG1, SMCO4, GLB1, SIRT5, RCAN1,
SLC31A1, MUC4, NUP37, PKP4, PPT1, SLC38A10, GALNT7, DAP, RPS6KA1, CST1, NPRL2, SEMA3C, RNASEH2A, RAB11FIP1, HMGCR, ITGB3BP, MUC2, SLC37A4, CLU, EAF2, PLPBP, CDH1, ZNF204P, LLGL2, CBR4,
MAD2L1, NIPSNAP1, ACSF2, RBM8A, CDCA4, ALDH1A3, SUPT4H1, ADA, GCH1, OXLD1, CDK14, PXMP2, AMZ2, EAPP, MIA3, PIP5K1B, PCTP, CFH, PIR, MSMB, INSL3, IGSF6, HEXB, SNAP23, NAT1,
RBM3, EIF1AY, CREG1, TPD52, ASF1B, CRELD2, TRIP13, TNFAIP2, CASP8, APOBEC3A, BPGM, ERAP1, PPIB, DEPTOR, PDE6D, LASP1, PRPF4, ABR, TMEM106C, SIVA1, ATOX1, FZD5, G6PD, ATP2A3

Gene set: FTSJ3
FtsJ homolog 3 (E. coli). Although the function of this gene is not known, the existence of this gene is supported by mRNA and EST data. A possible function of the encoded protein can be inferred from amino acid sequence similarity to the E.coli FtsJ protein and to a mouse protein possibly involved in embryogenesis. [provided by RefSeq, Jul 2008] (NCBI Entrez Gene Database, 117246)
Link: https://ncbi.nlm.nih.gov/gene/117246
